Organism: Mus musculus (genes given as human orthologs)
Source: ChEA3 benchmark signatures
Content: genes that go down after a single transcription factor is knocked out, knocked down or overexpressed (GEO study)

Genes (393):
ABCG2, ACOD1, ACOT9, ACSL5, ACTG1, ACTR10, ADNP, AKIRIN1, ALDOA, ANAPC5, ANKRD13A, ANP32B, AP2M1, ARFIP1, ARPC3, ASF1B, ASNS, ASNSD1, ATP5F1A, ATP5F1B, ATP5F1C, ATP5F1E, ATP5MK, ATP5PD, ATP5PF,
ATP5PO, ATP6V1D, B2M, B4GALT1, B4GALT5, B4GALT7, BAG1, BASP1, BCAP29, BCAP31, BEND3, BRK1, CACYBP, CALM1, CAPZA1, CCDC71L, CCT5, CCT7, CD34, CD81, CD83, CDK8, CHSY1, CKAP2L, CKS1B,
CKS2, CLEC4E, CLIC1, CLIC4, CLTC, CMIP, CNIH1, CNN2, COPS9, COQ8A, COX4I1, COX5B, COX6A1, COX6B1, COX7A2, CPSF4, CS, CSF2RBP1, CSNK2B, CST3, CST7, CTSE, CUL4B, CWC15, CXCL10,
CXXC5, DCAF13, DDX39A, DDX39B, DHCR7, DHX9, DYRK2, EEF1G, EEF2, EIF1, EIF2S2, EIF3A, EIF3C, EIF3D, EIF3F, EIF3I, EIF4B, ELP2, EMC3, EMG1, EMILIN2, EMP3, EPC2, ETFA, ETFB,
EXOC5, F2R, FADS2, FAM111A, FAM120AOS, FAM32A, FAU, FBL, FEM1B, FEN1, FURIN, FXYD5, GABARAPL1, GALNT1, GAR1, GARS1, GAS5, GATA2, GDI2, GHITM, GLUL, GMFG, GNA13, GNG10, GPC1,
GPX1, GSTP1, H1-0, H3-3B, HACD3, HAT1, HDGF, HEXA, HMGB1, HMGN1, HMOX1, HNRNPA3, HNRNPF, HNRNPUL2, HSP90AB1, HSPA8, HSPD1, ICAM1, IDH3G, IDI1, IFITM1, IFITM3, IFRD1, IGSF6, IL1B,
IMPDH2, IPO5, ISCA1, ITGB3, JAK2, JDP2, JOSD1, JPT1, JUND, KCTD10, KDM1A, KDM2B, KDSR, KRTCAP2, LARP1, LARS1, LCN2, LDHA, LILRB4, LRRC47, LY6E, LYAR, LYRM4, MANF, MAPKAPK3,
MARCKSL1, MARS1, MAZ, MDH1, MDH2, MED10, MED22, MED7, MEF2C, MID1IP1, MIEF2, MKI67, MKNK2, MMADHC, MOB3A, MRPL11, MRPL33, MRPL52, MRPS18C, MRPS22, MTHFD2, MYCN, MYL6, NAP1L4, NARS1,
NDUFA13, NDUFA9, NDUFB11, NDUFC2, NDUFS3, NDUFV3, NFATC3, NKG7, NOA1, NOP53, NOP56, NOP58, NR1I4, NUCLEOLIN, NUDT3, NUP62, NVL, OPTN, OSBP, OSTM1, PA2G4, PACSIN2, PAF1, PAIP2, PARK7,
PCK2, PCNA, PEBP1, PF4, PGRMC1, PIGQ, PIN4, PLGRKT, PLSCR1, POGLUT2, PPIB, PPIL4, PPM1B, PPP1CC, PRDX1, PRDX3, PRDX6, PRIM1, PRKAR2B, PROS1, PRPS1, PRTN3, PSAT1, PSMA2, PSMA4,
PSMA7, PSMB5, PSMB6, PSMC3, PSMD1, PSMD8, PSME1, PTDSS1, PTGR1, PTP4A2, PTTG1IP, PYGO2, QDPR, RAB5C, RABGEF1, RAP1A, RAVER1, RCC2, RFFL, RFX5, RHEB, RILPL1, RNF125, RNF4, RPF2,
RPL11, RPL12, RPL13, RPL18, RPL19, RPL22, RPL23A, RPL26, RPL28, RPL3, RPL32, RPL35, RPL36, RPL37A, RPL4, RPL6, RPL8, RPL9, RPLP0, RPLP2, RPS11, RPS14, RPS26, RPS28, RPS6KA1,
RPS7, RPS8, RPSA, RWDD4, S100A4, SARAF, SCIN, SEC13, SELENOW, SEMA4D, SERINC3, SFR1, SFXN3, SH3BGRL3, SKI, SKIL, SLC18A2, SLC1A4, SLC22A3, SLC28A2, SLC2A1, SLC2A3, SLC3A2, SLC6A9, SLIRP,
SMARCD2, SMIM3, SMIM7, SNHG1, SNHG12, SNHG6, SNHG8, SNRPB, SNRPD1, SNRPD2, SNRPG, SPCS1, SPTSSA, SRP19, SRPK1, SRSF3, SRXN1, SSB, STRAP, STT3A, SUZ12, SYCE2, SYNE3, TAF13, TAF5L,
TAL1, TAPBP, TBC1D2B, TCP1, TENT5C, TEX30, TFAM, TFE3, TIMM23, TMA7, TMCO1, TMEM14C, TMEM18, TMEM40, TMSB10, TMUB2, TMX1, TNFAIP2, TNFRSF1B, TRAPPC10, TSC22D1, TSPAN13, TSTD2, U2AF1, UBC,
UBTF, UQCC5, UQCRC2, UQCRH, USP7, VAMP3, VAMP8, VASP, VCP, VDAC2, VIM, VLDLR, VPS26A, YAF2, YWHAB, YWHAQ, ZNHIT6, ZSCAN25

Experiment: MECOM KO MOUSE GSE11557 CREEDSID GENE 581 DOWN
